# Methylnaltrexone

Organism: Homo sapiens
Source: Harmonizome dataset DeepCoverMOA Drug Mechanisms of Action
Set type: drug perturbation
Association: gene-small molecule associations by differential expression of gene following small molecule perturbation
Measurement: protein expression by mass spectrometry

High expression (99):
ZFTA, PKM, KMT2B, AKAP6, DENND5A, PALB2, SLC26A11, NR1D2, COMMD2, RAD52, SH3D19, RMI2, SDR16C5, SLC2A4RG, ACTBL2, SUMO1, VEZT, AZGP1, HMGB2, B2M, NIPSNAP1, CLIC3, MED22, LYST, PIP,
STMN2, ANAPC11, ZNF296, DNAH1, FUBP1, PRPF19, CST6, FKBP1A, AMZ2, GPR161, MYL3, ATP6V1F, HGH1, GATC, CDC26, RPE, ATXN7L2, SYN2, RNF126, PDE4DIP, S100A4, ZNF34, YBEY, SLC38A12, CLTA,
PAQR7, KSR2, ZNF658, GMCL2, PAFAH1B2, TRIP6, TMOD1, OVCA2, NCOA1, YBX3, BACH2, PSME1, VASN, FZD1, NDUFS6, HAPLN3, S100A14, HYPK, FRMPD3, RCHY1, XTBD1, SNX13, C19orf25, MOB3A, TRIB3,
FKBP14, AHI1, ZNF276, YTHDC1, KIAA1958, BZW1, MARCHF7, MIF, SHANK3, GLRX5, TANK, LGALSL, GTF2A1, CNBP, VAMP8, ZRANB1, FAAH2, COL1A1, COA7, CNTN1, DCDC1, MAP3K12, CHCHD6, ARHGAP22

Low expression (98):
IL17RB, PJA1, SELENOF, ATP2A1, EHF, ECHDC3, PHF1, LACC1, TC2N, CYP4V2, ALDH1L1, BHLHA15, ANKRD36, CLASP1, ZNF3, SFI1, NDST2, BRWD1, NPTXR, DENND4A, ZNF624, CRYBG2, SUCO, ZNF430, DOLK,
KALRN, ZG16B, RGL2, SNX11, FGD6, NAPEPLD, MSH5, ARL4A, ABCB4, SH3BP5L, SLC25A37, CDON, SCAMP4, FBXW8, CLASP2, WNK2, RAB28, PRSS23, KLK7, ARHGEF40, PYGM, SPPL2A, CBFA2T2, KDELR3, NOS3,
TMEM106C, ABHD14A, CBY1, KDELR2, SCAND1, GK5, LATS2, PLGRKT, MMP14, SIGIRR, ZC3H12A, TPPP, FN1, TMC7, TMEM160, EFNB2, LAPTM4A, ZNF580, USP27X, ST3GAL1, TRAF5, ZNF205, FGB, RBAK, GATA2,
GCNT1, CTSL, CENPP, ARHGEF6, FBXO46, FAT3, HLA-F, ABCA12, LRATD2, NPHP1, CC2D2A, RUSC2, TIMM23B, DEAF1, PET100, OTX1, ARHGEF39, ZNF485, CRPPA, EMB, CACNA1A, ANKS6, DMD

Link: https://pubchem.ncbi.nlm.nih.gov/compound/5361918
